# Dimethyl fumarate_COLO 205

Organism: Homo sapiens
Source: Harmonizome dataset Tahoe Therapeutics Tahoe 100M Perturbation Atlas
Set type: drug perturbation
Association: gene-drug perturbation associations by differential expression of gene following drug perturbation
Measurement: gene expression by RNA-seq

Dimethyl fumarate perturbation in COLO 205 cell line (Tahoe Therapeutics)

Increased expression (100):
- SNTB1 (syntrophin beta 1)
- LMO7 (LIM domain 7)
- STAT1 (signal transducer and activator of transcription 1)
- MEIS2 (Meis homeobox 2)
- RUNX1 (RUNX family transcription factor 1)
- DNAJC15 (DnaJ heat shock protein family (Hsp40) member C15)
- PARP14 (poly(ADP-ribose) polymerase family member 14)
- NCKAP5 (NCK associated protein 5)
- SYNE2 (spectrin repeat containing nuclear envelope protein 2)
- CHST11 (carbohydrate sulfotransferase 11)
- MACC1 (MET transcriptional regulator MACC1)
- ZBTB20 (zinc finger and BTB domain containing 20)
- BTBD9 (BTB domain containing 9)
- EPHB2 (EPH receptor B2)
- PRELID2 (PRELI domain containing 2)
- PHF3 (PHD finger protein 3)
- MYO1E (myosin IE)
- VCL (vinculin)
- RAD51B (RAD51 paralog B)
- STK24 (serine/threonine kinase 24)
- SLC12A2 (solute carrier family 12 member 2)
- SPTBN1 (spectrin beta, non-erythrocytic 1)
- ATXN1 (ataxin 1)
- ARHGAP26 (Rho GTPase activating protein 26)
- NKD1 (NKD inhibitor of Wnt signaling pathway 1)
- NAALADL2 (N-acetylated alpha-linked acidic dipeptidase like 2)
- BCLAF1 (BCL2 associated transcription factor 1)
- PATJ (PATJ crumbs cell polarity complex component)
- FOXP1 (forkhead box P1)
- TC2N (tandem C2 domains, nuclear)
- RNF43 (ring finger protein 43)
- PLSCR1 (phospholipid scramblase 1)
- EGLN3 (egl-9 family hypoxia inducible factor 3)
- DSPP (dentin sialophosphoprotein)
- MAN1A1 (mannosidase alpha class 1A member 1)
- SQSTM1 (sequestosome 1)
- VPS13B (vacuolar protein sorting 13 homolog B)
- RNF213 (ring finger protein 213)
- LRBA (LPS responsive beige-like anchor protein)
- ZNRF3 (zinc and ring finger 3)
- EZR (ezrin)
- CCNL1 (cyclin L1)
- FMN1 (formin 1)
- LPP (LIM domain containing preferred translocation partner in lipoma)
- IRF1 (interferon regulatory factor 1)
- MBD5 (methyl-CpG binding domain protein 5)
- HSP90B1 (heat shock protein 90 beta family member 1)
- ST14 (ST14 transmembrane serine protease matriptase)
- ETV6 (ETS variant transcription factor 6)
- SCAPER (S-phase cyclin A associated protein in the ER)
- PLCB1 (phospholipase C beta 1)
- NRIP1 (nuclear receptor interacting protein 1)
- OAS3 (2'-5'-oligoadenylate synthetase 3)
- ATP10B (ATPase phospholipid transporting 10B (putative))
- TMEM62 (transmembrane protein 62)
- RALGAPA2 (Ral GTPase activating protein catalytic subunit alpha 2)
- NFKBIZ (NFKB inhibitor zeta)
- ABHD2 (abhydrolase domain containing 2, acylglycerol lipase)
- GPRC5A (G protein-coupled receptor class C group 5 member A)
- BICRAL (BICRA like chromatin remodeling complex associated protein)
- MBNL2 (muscleblind like splicing regulator 2)
- MECOM (MDS1 and EVI1 complex locus)
- YAP1 (Yes1 associated transcriptional regulator)
- MUC13 (mucin 13, cell surface associated)
- PARP4 (poly(ADP-ribose) polymerase family member 4)
- DSCAM (DS cell adhesion molecule)
- PAN3 (poly(A) specific ribonuclease subunit PAN3)
- ENOX1 (ecto-NOX disulfide-thiol exchanger 1)
- MAP3K5 (mitogen-activated protein kinase kinase kinase 5)
- SORBS1 (sorbin and SH3 domain containing 1)
- TRIO (trio Rho guanine nucleotide exchange factor)
- KLF3 (KLF transcription factor 3)
- YWHAZ (tyrosine 3-monooxygenase/tryptophan 5-monooxygenase activation protein zeta)
- MX1 (MX dynamin like GTPase 1)
- EPSTI1 (epithelial stromal interaction 1)
- TRERF1 (transcriptional regulating factor 1)
- EHBP1 (EH domain binding protein 1)
- RHOBTB3 (Rho related BTB domain containing 3)
- TUFT1 (tuftelin 1)
- DIAPH3 (diaphanous related formin 3)
- ACTN4 (actinin alpha 4)
- UBAC2 (UBA domain containing 2)
- EXOC4 (exocyst complex component 4)
- NAMPT (nicotinamide phosphoribosyltransferase)
- ITGA6 (integrin subunit alpha 6)
- CYP3A5 (cytochrome P450 family 3 subfamily A member 5)
- UTY (ubiquitously transcribed tetratricopeptide repeat containing, Y-linked)
- IFNGR1 (interferon gamma receptor 1)
- PTBP3 (polypyrimidine tract binding protein 3)
- HDAC4 (histone deacetylase 4)
- OARD1 (O-acyl-ADP-ribose deacylase 1)
- GOLGB1 (golgin B1)
- CERS6 (ceramide synthase 6)
- FAT1 (FAT atypical cadherin 1)
- MYH9 (myosin heavy chain 9)
- APLP2 (amyloid beta precursor like protein 2)
- ARHGAP32 (Rho GTPase activating protein 32)
- C6orf132 (chromosome 6 open reading frame 132)
- ADAR (adenosine deaminase RNA specific)
- MKI67 (marker of proliferation Ki-67)

Decreased expression (100):
- B2M (beta-2-microglobulin)
- LYZ (lysozyme)
- PTMA (prothymosin alpha)
- TPT1 (tumor protein, translationally-controlled 1)
- NDRG1 (N-myc downstream regulated 1)
- FTL (ferritin light chain)
- PKM (pyruvate kinase M1/2)
- UBC (ubiquitin C)
- TMSB10 (thymosin beta 10)
- GAPDH (glyceraldehyde-3-phosphate dehydrogenase)
- HSPA5 (heat shock protein family A (Hsp70) member 5)
- ERO1A (endoplasmic reticulum oxidoreductase 1 alpha)
- IFI6 (interferon alpha inducible protein 6)
- FNDC3B (fibronectin type III domain containing 3B)
- RAB7A (RAB7A, member RAS oncogene family)
- IGFBP3 (insulin like growth factor binding protein 3)
- RPL23 (ribosomal protein L23)
- ERBIN (erbb2 interacting protein)
- P4HA1 (prolyl 4-hydroxylase subunit alpha 1)
- RPL35A (ribosomal protein L35a)
- RNF149 (ring finger protein 149)
- PLA2G2A (phospholipase A2 group IIA)
- PERP (p53 apoptosis effector related to PMP22)
- MT2A (metallothionein 2A)
- HSP90AA1 (heat shock protein 90 alpha family class A member 1)
- ATP2C2 (ATPase secretory pathway Ca2+ transporting 2)
- EPCAM (epithelial cell adhesion molecule)
- RPS24 (ribosomal protein S24)
- TM4SF19 (transmembrane 4 L six family member 19)
- IFI27 (interferon alpha inducible protein 27)
- ADM (adrenomedullin)
- NPEPPS (aminopeptidase puromycin sensitive)
- NPSR1 (neuropeptide S receptor 1)
- TSC22D2 (TSC22 domain family member 2)
- CSTB (cystatin B)
- RPL34 (ribosomal protein L34)
- LCN2 (lipocalin 2)
- NT5C3A (5'-nucleotidase, cytosolic IIIA)
- IFITM3 (interferon induced transmembrane protein 3)
- RPLP1 (ribosomal protein lateral stalk subunit P1)
- SLC38A1 (solute carrier family 38 member 1)
- TAF15 (TATA-box binding protein associated factor 15)
- ZFP36L1 (ZFP36 like 1 zinc finger CCCH-type)
- HSPH1 (heat shock protein family H (Hsp110) member 1)
- RPS19 (ribosomal protein S19)
- MAP4K4 (mitogen-activated protein kinase kinase kinase kinase 4)
- ARRDC3 (arrestin domain containing 3)
- S100A6 (S100 calcium binding protein A6)
- AREG (amphiregulin)
- HNRNPU (heterogeneous nuclear ribonucleoprotein U)
- RBPJ (recombination signal binding protein for immunoglobulin kappa J region)
- RPS27A (ribosomal protein S27a)
- MXD1 (MAX dimerization protein 1)
- RPL31 (ribosomal protein L31)
- RPL37A (ribosomal protein L37a)
- WSB1 (WD repeat and SOCS box containing 1)
- GNPDA1 (glucosamine-6-phosphate deaminase 1)
- MUC20 (mucin 20, cell surface associated)
- IER3 (immediate early response 3)
- TPI1 (triosephosphate isomerase 1)
- ENO2 (enolase 2)
- ISG15 (ISG15 ubiquitin like modifier)
- WDR45B (WD repeat domain 45B)
- MT1X (metallothionein 1X)
- RPL9 (ribosomal protein L9)
- RPS27 (ribosomal protein S27)
- GNAS (GNAS complex locus)
- PACSIN2 (protein kinase C and casein kinase substrate in neurons 2)
- ATF4 (activating transcription factor 4)
- LGALS3 (galectin 3)
- RPLP2 (ribosomal protein lateral stalk subunit P2)
- SERF2 (small EDRK-rich factor 2)
- S100A11 (S100 calcium binding protein A11)
- EIF1 (eukaryotic translation initiation factor 1)
- UBA6 (ubiquitin like modifier activating enzyme 6)
- RPL36A (ribosomal protein L36a)
- ABLIM1 (actin binding LIM protein 1)
- CST3 (cystatin C)
- RPS29 (ribosomal protein S29)
- RAB6A (RAB6A, member RAS oncogene family)
- RPS8 (ribosomal protein S8)
- PLIN2 (perilipin 2)
- MGAT5 (alpha-1,6-mannosylglycoprotein 6-beta-N-acetylglucosaminyltransferase)
- GK (glycerol kinase)
- CLOCK (clock circadian regulator)
- S100A9 (S100 calcium binding protein A9)
- RPL7L1 (ribosomal protein L7 like 1)
- H2AC6 (H2A clustered histone 6)
- ADAM17 (ADAM metallopeptidase domain 17)
- RPS23 (ribosomal protein S23)
- S100P (S100 calcium binding protein P)
- BAIAP2L1 (BAR/IMD domain containing adaptor protein 2 like 1)
- H3-3B (H3.3 histone B)
- RPS3 (ribosomal protein S3)
- KDM3A (lysine demethylase 3A)
- UBAP2 (ubiquitin associated protein 2)
- HILPDA (hypoxia inducible lipid droplet associated)
- YWHAB (tyrosine 3-monooxygenase/tryptophan 5-monooxygenase activation protein beta)
- RBCK1 (RANBP2-type and C3HC4-type zinc finger containing 1)
- UQCRB (ubiquinol-cytochrome c reductase binding protein)
